GSE78199 0 V 3 TAMOXIFEN HUMAN
Homo sapiens, Enrichr library RummaGEO DrugPerturbations 2025

Study: GSE78199
Set type: genes differentially expressed after treatment with a drug or compound
Resource: https://rummageo.com/

Up-regulated or higher (344):
ABCC3, ABLIM1, ABTB3, ADIPOR2, AFAP1, AHRR, AIF1L, ALDH3B1, AMIGO1, AMPH, ANK1, ANKRD9, ANKS6, AP5B1, ARHGAP12, ARHGAP9, ARHGEF28, ARNT2, ARPIN-AP3S2, ARRB1, ASAP2, ATP8A1, ATP8B2, ATP9A, ATRX,
AXIN2, B3GALT5, BAK1, BBC3, BCAR3, BCL3, BEND7, BEX4, BIK, BIVM-ERCC5, BMF, BTG2, CABLES1, CACNA1D, CACNA1G, CACNG4, CAMK2N1, CAPN13, CAPN9, CCDC149, CCDC154, CCDC92B, CCNG2, CDPF1, CDYL2,
CEACAM6, CENPV, CERS2, CHKA, CHPF, CHST11, CHST15, CLMN, CNN2, COMT, CORO2A, COXFA4L3, CPLANE1, CRYBG1, CSGALNACT1, CTDSP1, CYFIP2, CYRIA, DHRS3, DMRTA1, DOCK11, DPYD, DRAM1, DRD1, DSCAM,
DTX4, DUSP10, DUSP4, EDA2R, EDARADD, EFEMP1, EGLN3, EHD3, ELFN1, ELOVL7, ENC1, EPAS1, EPB41L2, ERO1B, EVI5L, FAM110B, FAM171B, FAM174B, FAM20C, FAM43A, FKBP1B, FLNA, FNBP1, FOXA1, FOXD1,
FOXO1, FOXO3, FRAT1, FRMD6, FZD5, GABBR2, GALNT1, GALNT10, GATA2, GATA6, GCNT1, GDPD5, GFPT2, GNE, GOLGA4, GOLM1, GPR160, GPR37, GRB10, GRHL3, GRM4, HCAR1, HDAC5, HERPUD2, HHEX,
HIPK1, HOXA13, HR, IFNGR1, IFNGR2, IL6ST, INHBB, INSR, IQSEC1, IRF2BP2, ISY1-RAB43, ITPRIP, KCNC3, KDR, KIAA0513, KIF12, KIF13B, KLF5, KLHDC2, KRT7, KRT80, KRT81, KRT83, KRT86, L1CAM,
LHX2, LIMA1, LOC102724428, LOXL1, LOXL2, LRATD1, LRATD2, LRG1, LRP5, LRRN1, LRRN2, LSM14A, LTBP3, LUZP1, LYPD1, MAB21L4, MAGEC3, MALL, MAPK8IP1, MARVELD1, MAVS, MDK, METRN, MGLL, MID2,
MMAB, MMD, MMP16, MTCL1, MXD4, MYCL, MYH9, MYO18A, MYO1B, MYO1E, NAT8, NATD1, NBEA, NCOA3, NEDD9, NFKBIA, NIBAN2, NKAIN1, NPAS2, NPNT, NRP1, NRP2, NUAK1, NUDT15, NUDT19,
NUDT7, OR2AP1, ORAI3, PANK3, PAWR, PBX1, PDE5A, PDPK1, PDXK, PERCC1, PGPEP1, PHF1, PHLDA3, PIK3C2B, PIK3R3, PINK1, PITPNM1, PLK2, PNKD, PNPLA7, PNRC1, PPFIBP2, PRMT2IP, PRR15, PRRT1B,
PRRT3, PSCA, PTGER4, PTK2B, PTMS, PTPN12, PTPN21, PTPRB, PTPRCAP, PTPRE, PTPRJ, PXDN, QKI, RAB15, RAB20, RAB27B, RAB6B, RALGPS1, RAP1GAP2, RAP2B, RASA3, RASSF2, RECK, RHOBTB2, RHOQ,
RIPK4, RNASEH2A, RND1, RNF130, RNF144A, RNF207, RNF208, RPS27L, RTL5, S100A6, S100P, S1PR3, SACK1A, SALL4, SASH1, SCARA3, SCNN1A, SEC24A, SEMA5A, SERPINB1, SHANK2, SIPA1L3, SKIL, SLC2A6, SLC31A2,
SLC35C1, SMAD2, SMAD3, SNX27, SOCS2, SORBS3, SOWAHB, SPECC1, SPRING1, SPSB3, STARD10, STAT3, STK38, STMN3, SWAP70, SYCP2, SYNGR3, TACC2, TBX3, TCP11L2, TGFB2, TGFBI, THBD, THEM6, THG1L,
TJP2, TLE2, TLN1, TMEM178B, TMEM191C, TMEM41A, TMEM45B, TMEM61, TMEM86A, TMOD2, TMPRSS2, TNFRSF10C, TNRC6A, TOGARAM1, TOM1L2, TP53INP1, TP53INP2, TRAFD1, TRIB1, TRIM24, TSC22D1, TSC22D3, UBE2H, VIL1, VMP1,
VSIG2, VSIR, WNT3, WTIP, YPEL2, YPEL3, YWHAH, ZDHHC7, ZFP36L1, ZFYVE9, ZHX2, ZKSCAN1, ZNF140, ZNF217, ZNF219, ZNF358, ZNF469, ZNF704, ZNF710

Down-regulated or lower (261):
AARS2, FAXDC2, NXNL2, TMPRSS11A, UTP20, ADAMTS9, CENPI, TMEM237, MYBL1, AMMECR1, WDR62, ENTHD1, RAD51AP1, TCOF1, TMEM164, DYNLT3, SYNDIG1, RNF32, CCHCR1, RERG, SCML1, MANEA, PPP1R1C, PKMYT1, CLCN5,
ADCY1, TET2, TMPRSS3, ZNF703, E2F6, JAK2, ALG10B, LOXL4, CLDN12, GPR19, HAUS5, SGK1, MDM4, NPY5R, CALCR, SETBP1, TUBE1, CCDC170, KIF18B, CDC20, KLHL13, FAM234B, SHH, MOGAT3, MYO19,
NCAPD3, NR5A2, ALPK1, MSH2, DPY19L1, ABHD2, SOX3, ZGRF1, RPL22L1, SYT10, BRCC3, KIF14, GPATCH4, BASP1, IQGAP3, EXOSC9, SLC22A5, GNAO1, DUSP2, KNSTRN, SUCO, ELOVL2, NUP205, ATRNL1, DCUN1D3,
SLC19A2, SYT1, MREG, MED13L, XBP1, HEY2, DCPH1, ZDHHC6, PRSS23, ATAD5, ART4, LRRTM3, CXCL12, NOS1AP, TOMM20, GPAM, SULF1, SYTL5, FOXC1, NCAPG, RAB31, BRINP2, CLSPN, FRRS1, CDC45,
GET1, PAX4, DDX56, CCN5, ELP2, DNAJA1, ESPL1, IL20, MTHFD1, CDCA3, SPAG5, EME1, CXADR, FUT4, RAMP3, DSCAM, DENND2C, TIAM1, NAT8, IGFBP4, TTF2, SPTSSB, GPR68, DET1, ASPM,
PYDC1, MAN1A1, CCDC74A, CIP2A, LONRF2, CNTRL, GTF2H2, TRAP1, CEMIP2, BTG3, ENDOU, GXYLT1, GRHL1, PIK3C2G, RBM24, IRS1, CDCA5, KNTC1, ARL3, NPY1R, CADPS2, TFAP2C, FBF1, UGCG, MEIS1,
DBF4B, CXXC4, PDZK1, SLC1A1, TMPRSS4, C1orf226, FANCA, ITIH1, POLA2, AREG, GTSE1, ASCL1, SAXO6, LARS1, RAD51B, SLC39A6, FANCG, COL12A1, TARS2, SLC25A15, TMPPE, MALRD1, SYNPO2, LIN7C, PPM1K,
UBE2T, GNB4, ZNF678, COL3A1, SMC1A, ZNF311, WBP11, TSPAN15, PDLIM3, TMEM144, LBR, PKIB, PRKAB2, NAALADL2, MCM7, TGFA, CAV1, ADAT2, ARSJ, RUMY2, B3GNT6, TMED8, GPX8, RAB33B, IFI27L1,
GRAMD1C, S100A10, C5orf34, RGS22, SLC39A8, CHST8, UXT, SIAH2, LRRFIP2, SFXN2, DCP2, PLA2G4F, UGT2B15, SPIN4, NAV2, ATP7A, VXN, NRIP1, SVIL, NUF2, GINS4, FANCI, PRIM1, THSD4, CBX5,
MCM3, CDH18, MSH5, EGR3, CDH26, NEMP1, KCNK5, GREB1, ENDOD1, ANAPC1, CCDC150, GLRA3, BMPER, SLC6A14, HMMR, ZNF100, TOP2A, SLC1A2, HECTD2, ABCD3, BMP5, C12orf60, NHERF1, SYTL4, NUP107,
BCS1L, B3GALNT1, MTBP, NBPF4, TACC3, SGK3, PGR, RAD54L, MMS22L, DLGAP5, FMN1
